# JZL 184

Organism: Homo sapiens
Source: Enrichr library Proteomics Drug Atlas 2023
Set type: proteins whose abundance changes after treatment with a compound
Resource: https://www.nature.com/articles/s41587-022-01539-0

Up-regulated or higher (144):
- ABCA3 (ATP binding cassette subfamily A member 3)
- ABHD2 (abhydrolase domain containing 2, acylglycerol lipase)
- AMACR (alpha-methylacyl-CoA racemase)
- ANKRD2 (ankyrin repeat domain 2)
- ARID5B (AT-rich interaction domain 5B)
- ASB1 (ankyrin repeat and SOCS box containing 1)
- ATP7B (ATPase copper transporting beta)
- ATXN7L1 (ataxin 7 like 1)
- B4GALT2 (beta-1,4-galactosyltransferase 2)
- BCAS2 (BCAS2 pre-mRNA processing factor)
- BCL2L12 (BCL2 like 12)
- BMP8A (bone morphogenetic protein 8a)
- BRMS1L (BRMS1 like transcriptional repressor)
- BTBD10 (BTB domain containing 10)
- CAND2 (cullin associated and neddylation dissociated 2 (putative))
- CBR1 (carbonyl reductase 1)
- CC2D2A (coiled-coil and C2 domain containing 2A)
- CCDC66 (coiled-coil domain containing 66)
- CCDC85B (coiled-coil domain containing 85B)
- CCSER2 (coiled-coil serine rich protein 2)
- CDKN1B (cyclin dependent kinase inhibitor 1B)
- CMTM4 (CKLF like MARVEL transmembrane domain containing 4)
- CNNM1 (cyclin and CBS domain divalent metal cation transport mediator 1)
- CNTRL (centriolin)
- COA4 (cytochrome c oxidase assembly factor 4 homolog)
- COPZ1 (coat protein complex I subunit zeta 1)
- CR2 (complement C3d receptor 2)
- CRPPA (CDP-L-ribitol pyrophosphorylase A)
- CYP51A1 (cytochrome P450 family 51 subfamily A member 1)
- DDN (dendrin)
- DEDD (death effector domain containing)
- DIPK1A (divergent protein kinase domain 1A)
- DNAJB5 (DnaJ heat shock protein family (Hsp40) member B5)
- DTWD2 (DTW motif tRNA-uridine aminocarboxypropyltransferase 2)
- DUSP22 (dual specificity phosphatase 22)
- E2F8 (E2F transcription factor 8)
- EAF2 (ELL associated factor 2)
- ECM1 (extracellular matrix protein 1)
- ENDOV (endonuclease V)
- ERMARD (ER membrane associated RNA degradation)
- EYS (EGF-like photoreceptor maintenance factor)
- FBXW5 (F-box and WD repeat domain containing 5)
- FDFT1 (farnesyl-diphosphate farnesyltransferase 1)
- GALNT14 (polypeptide N-acetylgalactosaminyltransferase 14)
- HELB (DNA helicase B)
- HERC1 (HECT and RLD domain containing E3 ubiquitin protein ligase family member 1)
- HERC3 (HECT and RLD domain containing E3 ubiquitin protein ligase 3)
- HGH1 (HGH1 cochaperone)
- HIPK3 (homeodomain interacting protein kinase 3)
- HYLS1 (HYLS1 centriolar and ciliogenesis associated)
- IFIT1 (interferon induced protein with tetratricopeptide repeats 1)
- IFITM3 (interferon induced transmembrane protein 3)
- IFT70B (intraflagellar transport 70B)
- ISL2 (ISL LIM homeobox 2)
- JRKL (JRK like)
- KCNAB1 (potassium voltage-gated channel subfamily A regulatory beta subunit 1)
- KLHL17 (kelch like family member 17)
- KMT5B (lysine methyltransferase 5B)
- LATS2 (large tumor suppressor kinase 2)
- LCORL (ligand dependent nuclear receptor corepressor like)
- LIN7A (lin-7 cell polarity scaffold A)
- LMLN (leishmanolysin like peptidase)
- MAST1 (microtubule associated serine/threonine kinase 1)
- METTL9 (methyltransferase 9, His-X-His N1(pi)-histidine)
- MID1IP1 (MID1 interacting protein 1)
- MINDY2 (MINDY lysine 48 deubiquitinase 2)
- MRAS (muscle RAS oncogene homolog)
- MYCBP (MYC binding protein)
- NAGA (alpha-N-acetylgalactosaminidase)
- NHP2 (NHP2 ribonucleoprotein)
- NR1D2 (nuclear receptor subfamily 1 group D member 2)
- ODF2L (outer dense fiber of sperm tails 2 like)
- OPA3 (outer mitochondrial membrane lipid metabolism regulator OPA3)
- ORC3 (origin recognition complex subunit 3)
- PAG1 (phosphoprotein membrane anchor with glycosphingolipid microdomains 1)
- PLCB4 (phospholipase C beta 4)
- PLIN2 (perilipin 2)
- PLSCR3 (phospholipid scramblase 3)
- POC1B (POC1 centriolar protein B)
- PPCDC (phosphopantothenoylcysteine decarboxylase)
- PRDM16 (PR/SET domain 16)
- PROS1 (protein S)
- PRR36 (proline rich 36)
- PTPRB (protein tyrosine phosphatase receptor type B)
- PTPRD (protein tyrosine phosphatase receptor type D)
- PWWP2B (PWWP domain containing 2B)
- RAB26 (RAB26, member RAS oncogene family)
- RAB30 (RAB30, member RAS oncogene family)
- RAB8B (RAB8B, member RAS oncogene family)
- RBM20 (RNA binding motif protein 20)
- RBM48 (RNA binding motif protein 48)
- RBMS1 (RNA binding motif single stranded interacting protein 1)
- RELT (RELT TNF receptor)
- RUBCN (rubicon autophagy regulator)
- S100A2 (S100 calcium binding protein A2)
- SCNN1A (sodium channel epithelial 1 subunit alpha)
- SEMA4F (ssemaphorin 4F)
- SGMS2 (sphingomyelin synthase 2)
- SGSH (N-sulfoglucosamine sulfohydrolase)
- SH2B2 (SH2B adaptor protein 2)
- SH3BP5 (SH3 domain binding protein 5)
- SLC23A2 (solute carrier family 23 member 2)
- SLC30A3 (solute carrier family 30 member 3)
- SLC35A3 (solute carrier family 35 member A3)
- SLF1 (SMC5/6 complex localization factor 1)
- SOCS2 (suppressor of cytokine signaling 2)
- SPHK2 (sphingosine kinase 2)
- SPPL3 (signal peptide peptidase like 3)
- SQLE (squalene epoxidase)
- STYX (serine/threonine/tyrosine interacting protein)
- SYNGAP1 (synaptic Ras GTPase activating protein 1)
- SYNPO (synaptopodin)
- TATDN2 (TatD DNase domain containing 2)
- THAP1 (THAP domain containing 1)
- TIMM22 (translocase of inner mitochondrial membrane 22)
- TIMM9 (translocase of inner mitochondrial membrane 9)
- TMEM231 (transmembrane protein 231)
- TMEM242 (transmembrane protein 242)
- TMEM248 (transmembrane protein 248)
- TMEM98 (transmembrane protein 98)
- TMSB10 (thymosin beta 10)
- TTC9 (tetratricopeptide repeat domain 9)
- TYSND1 (trypsin like peroxisomal matrix peptidase 1)
- ULK1 (unc-51 like autophagy activating kinase 1)
- WNT10B (Wnt family member 10B)
- WWC2 (WW and C2 domain containing 2)
- YAE1 (YAE1 maturation factor of ABCE1)
- ZBED2 (zinc finger BED-type containing 2)
- ZC3H6 (zinc finger CCCH-type containing 6)
- ZFAND2A (zinc finger AN1-type containing 2A)
- ZFP90 (ZFP90 zinc finger protein)
- ZG16B (zymogen granule protein 16B)
- ZKSCAN3 (zinc finger with KRAB and SCAN domains 3)
- ZNF100 (zinc finger protein 100)
- ZNF136 (zinc finger protein 136)
- ZNF169 (zinc finger protein 169)
- ZNF175 (zinc finger protein 175)
- ZNF197 (zinc finger protein 197)
- ZNF33A (zinc finger protein 33A)
- ZNF451 (zinc finger protein 451)
- ZNF576 (zinc finger protein 576)
- ZNF624 (zinc finger protein 624)
- ZNHIT1 (zinc finger HIT-type containing 1)
- ZUP1 (zinc finger containing ubiquitin peptidase 1)

Down-regulated or lower (146):
- ABCA13 (ATP binding cassette subfamily A member 13)
- ABHD13 (abhydrolase domain containing 13)
- ABHD14A (abhydrolase domain containing 14A)
- ACTN3 (actinin alpha 3)
- ADAMTS7 (ADAM metallopeptidase with thrombospondin type 1 motif 7)
- ADCK1 (aarF domain containing kinase 1)
- AGPAT2 (1-acylglycerol-3-phosphate O-acyltransferase 2)
- AKR1C3 (aldo-keto reductase family 1 member C3)
- AKT1S1 (AKT1 substrate 1)
- ANK2 (ankyrin 2)
- ARHGEF19 (Rho guanine nucleotide exchange factor 19)
- ARHGEF40 (Rho guanine nucleotide exchange factor 40)
- ATP8B2 (ATPase phospholipid transporting 8B2)
- BAG4 (BAG cochaperone 4)
- BAHCC1 (BAH domain and coiled-coil containing 1)
- BCAP29 (B cell receptor associated protein 29)
- BCO2 (beta-carotene oxygenase 2)
- BLOC1S2 (biogenesis of lysosomal organelles complex 1 subunit 2)
- CA8 (carbonic anhydrase 8 (inactive))
- CACNA1A (calcium voltage-gated channel subunit alpha1 A)
- CASP10 (caspase 10)
- CCAR2 (cell cycle and apoptosis regulator 2)
- CCDC57 (coiled-coil domain containing 57)
- CCSAP (centriole, cilia and spindle associated protein)
- CCSER1 (coiled-coil serine rich protein 1)
- CFAP410 (cilia and flagella associated protein 410)
- CHN1 (chimerin 1)
- CHST3 (carbohydrate sulfotransferase 3)
- CNOT6L (CCR4-NOT transcription complex subunit 6 like)
- COL7A1 (collagen type VII alpha 1 chain)
- DALRD3 (DALR anticodon binding domain containing 3)
- DCHS1 (dachsous cadherin-related 1)
- DHRSX (dehydrogenase/reductase X-linked)
- DISP1 (dispatched RND transporter family member 1)
- DSE (dermatan sulfate epimerase)
- DTNA (dystrobrevin alpha)
- ELF3 (E74 like ETS transcription factor 3)
- EML3 (EMAP like 3)
- FAM117A (family with sequence similarity 117 member A)
- FAM135A (family with sequence similarity 135 member A)
- FTL (ferritin light chain)
- FYN (FYN proto-oncogene, Src family tyrosine kinase)
- GGT7 (gamma-glutamyltransferase 7)
- GLMP (glycosylated lysosomal membrane protein)
- GLT8D2 (glycosyltransferase 8 domain containing 2)
- GPR180 (G protein-coupled receptor 180)
- GRAMD2B (GRAM domain containing 2B)
- GREB1 (growth regulating estrogen receptor binding 1)
- GUCD1 (guanylyl cyclase domain containing 1)
- H3C1 (H3 clustered histone 1)
- HBA1 (hemoglobin subunit alpha 1)
- HMGCR (3-hydroxy-3-methylglutaryl-CoA reductase)
- HSPA8 (heat shock protein family A (Hsp70) member 8)
- ICOSLG (inducible T cell costimulator ligand)
- IFI30 (IFI30 lysosomal thiol reductase)
- INO80D (INO80 complex subunit D)
- KIF21B (kinesin family member 21B)
- KLHL15 (kelch like family member 15)
- KMT2B (lysine methyltransferase 2B)
- LRP11 (LDL receptor related protein 11)
- LSM5 (LSM5 homolog, U6 small nuclear RNA and mRNA degradation associated)
- MAGEA2 (MAGE family member A2)
- MCOLN1 (mucolipin TRP cation channel 1)
- MFSD8 (major facilitator superfamily domain containing 8)
- MGLL (monoglyceride lipase)
- MICB (MHC class I polypeptide-related sequence B)
- MIEF2 (mitochondrial elongation factor 2)
- MIMS2 (mitochondrial inner membrane structural 2)
- MREG (melanoregulin)
- MRPL55 (mitochondrial ribosomal protein L55)
- MYL3 (myosin light chain 3)
- NEDD8 (NEDD8 ubiquitin like modifier)
- NOVA1 (NOVA alternative splicing regulator 1)
- NPHP3 (nephrocystin 3)
- NR4A1 (nuclear receptor subfamily 4 group A member 1)
- NRP1 (neuropilin 1)
- OSCP1 (organic solute carrier partner 1)
- OSER1 (oxidative stress responsive serine rich 1)
- PAFAH1B2 (platelet activating factor acetylhydrolase 1b catalytic subunit 2)
- PARP16 (poly(ADP-ribose) polymerase family member 16)
- PCMTD1 (protein-L-isoaspartate (D-aspartate) O-methyltransferase domain containing 1)
- PCOLCE2 (procollagen C-endopeptidase enhancer 2)
- PDIK1L (PDLIM1 interacting kinase 1 like)
- PES1 (pescadillo ribosomal biogenesis factor 1)
- PIP (prolactin induced protein)
- PLPP3 (phospholipid phosphatase 3)
- POF1B (POF1B actin binding protein)
- PPP1R2 (protein phosphatase 1 regulatory inhibitor subunit 2)
- PREX1 (phosphatidylinositol-3,4,5-trisphosphate dependent Rac exchange factor 1)
- PRKD3 (protein kinase D3)
- PRMT6 (protein arginine methyltransferase 6)
- PTGES (prostaglandin E synthase)
- RAB11FIP4 (RAB11 family interacting protein 4)
- RBL2 (RB transcriptional corepressor like 2)
- RCBTB1 (RCC1 and BTB domain containing protein 1)
- REX1BD (required for excision 1-B domain containing)
- RGP1 (RGP1 partner of RAB6A GEF complex)
- RHBDF1 (rhomboid 5 homolog 1)
- RMND5B (required for meiotic nuclear division 5 homolog B)
- RNF19B (ring finger protein 19B)
- SBSN (suprabasin)
- SDHAF4 (succinate dehydrogenase complex assembly factor 4)
- SELENOW (selenoprotein W)
- SF1 (splicing factor 1)
- SH3RF2 (SH3 domain containing ring finger 2)
- SIAH2 (siah E3 ubiquitin protein ligase 2)
- SLC25A46 (solute carrier family 25 member 46)
- SLC43A2 (solute carrier family 43 member 2)
- SLC9A7 (solute carrier family 9 member A7)
- SMIM26 (small integral membrane protein 26)
- SNRPD1 (small nuclear ribonucleoprotein D1 polypeptide)
- SON (SON DNA and RNA binding protein)
- SOX12 (SRY-box transcription factor 12)
- SPATA20 (spermatogenesis associated 20)
- SPICE1 (spindle and centriole associated protein 1)
- SPIDR (scaffold protein involved in DNA repair)
- TEN1 (TEN1 subunit of CST complex)
- TFAP4 (transcription factor AP-4)
- TIMM23 (translocase of inner mitochondrial membrane 23)
- TLCD4 (TLC domain containing 4)
- TMED3 (transmembrane p24 trafficking protein 3)
- TMEM161B (transmembrane protein 161B)
- TMEM62 (transmembrane protein 62)
- TMEM64 (transmembrane protein 64)
- TMOD2 (tropomodulin 2)
- TNFAIP1 (TNF alpha induced protein 1)
- TNFSF9 (TNF superfamily member 9)
- TOMM40L (translocase of outer mitochondrial membrane 40 like)
- TRIM29 (tripartite motif containing 29)
- TRIM39 (tripartite motif containing 39)
- TSPYL4 (TSPY like 4)
- TTLL4 (tubulin tyrosine ligase like 4)
- TTN (titin)
- TUBAL3 (tubulin alpha like 3)
- TXNDC15 (thioredoxin domain containing 15)
- UBAP1 (ubiquitin associated protein 1)
- UBL7 (ubiquitin like 7)
- UBTD1 (ubiquitin domain containing 1)
- USP30 (ubiquitin specific peptidase 30)
- VWA5A (von Willebrand factor A domain containing 5A)
- WHAMM (WASP homolog associated with actin, golgi membranes and microtubules)
- XIRP2 (xin actin binding repeat containing 2)
- ZNF185 (zinc finger protein 185 with LIM domain)
- ZNF3 (zinc finger protein 3)
- ZNF445 (zinc finger protein 445)
- ZNF888 (zinc finger protein 888)
